18β-Glycyrrhetinic acid_AsPC-1
Homo sapiens, Harmonizome dataset Tahoe Therapeutics Tahoe 100M Perturbation Atlas

18β-Glycyrrhetinic acid perturbation in AsPC-1 cell line (Tahoe Therapeutics)

Set type: drug perturbation
Association: gene-drug perturbation associations by differential expression of gene following drug perturbation
Measurement: gene expression by RNA-seq

Increased expression (100):
- LAMB3 (laminin subunit beta 3)
- NDRG1 (N-myc downstream regulated 1)
- AKAP12 (A-kinase anchoring protein 12)
- TMSB10 (thymosin beta 10)
- EFNA5 (ephrin A5)
- ARPC1B (actin related protein 2/3 complex subunit 1B)
- FLNB (filamin B)
- EZR (ezrin)
- HSP90AA1 (heat shock protein 90 alpha family class A member 1)
- ITPRID2 (ITPR interacting domain containing 2)
- RPL12 (ribosomal protein L12)
- RPS3 (ribosomal protein S3)
- EIF1 (eukaryotic translation initiation factor 1)
- LAMC2 (laminin subunit gamma 2)
- KLF6 (KLF transcription factor 6)
- ARHGAP42 (Rho GTPase activating protein 42)
- PIP4K2A (phosphatidylinositol-5-phosphate 4-kinase type 2 alpha)
- TPT1 (tumor protein, translationally-controlled 1)
- RPL37A (ribosomal protein L37a)
- RPL23 (ribosomal protein L23)
- EGFR (epidermal growth factor receptor)
- SACK1A (scaffolding CK1 anchoring protein A)
- ATP2B1 (ATPase plasma membrane Ca2+ transporting 1)
- VIM (vimentin)
- ZSWIM6 (zinc finger SWIM-type containing 6)
- RAPGEF2 (Rap guanine nucleotide exchange factor 2)
- LAMA4 (laminin subunit alpha 4)
- ABL2 (ABL proto-oncogene 2, non-receptor tyrosine kinase)
- MT2A (metallothionein 2A)
- LDHA (lactate dehydrogenase A)
- RPS12 (ribosomal protein S12)
- BNIP3L (BCL2 interacting protein 3 like)
- ITGA2 (integrin subunit alpha 2)
- RPS19 (ribosomal protein S19)
- RPL11 (ribosomal protein L11)
- PTPRF (protein tyrosine phosphatase receptor type F)
- ERBIN (erbb2 interacting protein)
- FTL (ferritin light chain)
- SGMS2 (sphingomyelin synthase 2)
- ATP2B4 (ATPase plasma membrane Ca2+ transporting 4)
- POTEF (POTE ankyrin domain family member F)
- VMP1 (vacuole membrane protein 1)
- AGPAT4 (1-acylglycerol-3-phosphate O-acyltransferase 4)
- MBNL1 (muscleblind like splicing regulator 1)
- HIVEP2 (HIVEP zinc finger 2)
- AREG (amphiregulin)
- WWC1 (WW and C2 domain containing 1)
- CALM1 (calmodulin 1)
- TJP1 (tight junction protein 1)
- RPL9 (ribosomal protein L9)
- RPL37 (ribosomal protein L37)
- CD44 (CD44 molecule (IN blood group))
- CAPN2 (calpain 2)
- HNRNPH1 (heterogeneous nuclear ribonucleoprotein H1)
- MAPK8 (mitogen-activated protein kinase 8)
- PSD3 (pleckstrin and Sec7 domain containing 3)
- PALM2AKAP2 (PALM2 and AKAP2 fusion)
- SEPTIN9 (septin 9)
- CAB39 (calcium binding protein 39)
- RPL36 (ribosomal protein L36)
- SERINC1 (serine incorporator 1)
- SMAD3 (SMAD family member 3)
- TRIO (trio Rho guanine nucleotide exchange factor)
- RPL26 (ribosomal protein L26)
- AHNAK2 (AHNAK nucleoprotein 2)
- BMAL2 (basic helix-loop-helix ARNT like 2)
- GDA (guanine deaminase)
- LRRFIP1 (LRR binding FLII interacting protein 1)
- NAP1L1 (nucleosome assembly protein 1 like 1)
- RPS14 (ribosomal protein S14)
- S100A11 (S100 calcium binding protein A11)
- RPS24 (ribosomal protein S24)
- DSPP (dentin sialophosphoprotein)
- RAB2A (RAB2A, member RAS oncogene family)
- ABTB2 (ankyrin repeat and BTB domain containing 2)
- RPLP2 (ribosomal protein lateral stalk subunit P2)
- RACK1 (receptor for activated C kinase 1)
- RPS8 (ribosomal protein S8)
- NPM1 (nucleophosmin 1)
- ENO1 (enolase 1)
- PMM2 (phosphomannomutase 2)
- YWHAB (tyrosine 3-monooxygenase/tryptophan 5-monooxygenase activation protein beta)
- CALM2 (calmodulin 2)
- HSPA8 (heat shock protein family A (Hsp70) member 8)
- ASAP1 (ArfGAP with SH3 domain, ankyrin repeat and PH domain 1)
- TNFRSF21 (TNF receptor superfamily member 21)
- RASAL2 (RAS protein activator like 2)
- RPL31 (ribosomal protein L31)
- SRRM2 (serine/arginine repetitive matrix 2)
- ASAP2 (ArfGAP with SH3 domain, ankyrin repeat and PH domain 2)
- STC1 (stanniocalcin 1)
- HDAC9 (histone deacetylase 9)
- SEMA3C (semaphorin 3C)
- NACA (nascent polypeptide associated complex subunit alpha)
- PRRC2C (proline rich coiled-coil 2C)
- BCAR3 (BCAR3 adaptor protein, NSP family member)
- DUSP4 (dual specificity phosphatase 4)
- DCBLD2 (discoidin, CUB and LCCL domain containing 2)
- CARHSP1 (calcium regulated heat stable protein 1)
- ATG12 (autophagy related 12)

Decreased expression (100):
SMURF1, FTH1, BAIAP2L1, IGFBP3, DDX60L, DHRS9, F3, VCAN, SKAP2, PTMA, LMTK2, ANTXR2, P4HA1, TPM4, CLMP, HSP90B1, LMO7, MARK3, UBA6, FAM3C, PARD3, ARF4, ITGB1, MXD1, TRRAP,
SMC3, UBE2H, PABPC1, ARPC1A, CD55, MAML2, SPAG9, PRSS3, ADAM9, ERO1A, RBPJ, NFAT5, FUT8, RAB1A, BIRC6, RICTOR, TPM3, LY6E, SLMAP, ZMYND8, RABGAP1L, ESYT2, EIF2AK2, CEACAM6, MCL1,
RIOK3, GREB1L, EPS8, AP3B1, CD2AP, KIRREL1, ZCCHC7, PTK2, ANKIB1, AK1, SEC31A, UPP1, INPP5D, DKK1, ERC2, HMGA1, GPRC5A, ARID4B, MINDY2, ITCH, KDM2A, TXNIP, ABHD3, MKLN1, COPA,
DIAPH2, WASF2, KCMF1, NT5C3A, MAP1LC3B, APLP2, ADAM17, KDM5B, LPGAT1, NT5C2, RNF213, CAPZA1, PIK3C2A, PPP2R2A, TRPC4AP, FERMT1, LUC7L, FNBP4, RAP1B, PDE4D, COL17A1, KANSL1, MCU, SBF2, CYB5B
